Organism: Homo sapiens
Source: Enrichr library LINCS L1000 Chem Pert
Set type: genes differentially expressed after treatment with a drug or compound
Resource: https://clue.io/

Up-regulated or higher (34):
- ADRA1A (adrenoceptor alpha 1A)
- AK2 (adenylate kinase 2)
- AKAP13 (A-kinase anchoring protein 13)
- ALDH18A1 (aldehyde dehydrogenase 18 family member A1)
- ARID4B (AT-rich interaction domain 4B)
- ATXN2L (ataxin 2 like)
- CCDC144A (coiled-coil domain containing 144A)
- CIAPIN1 (cytokine induced apoptosis inhibitor 1)
- CLN5 (CLN5 lysosomal BMP synthase)
- CLN8 (CLN8 transmembrane ER and ERGIC protein)
- CRISP1 (cysteine rich secretory protein 1)
- DPF2 (double PHD fingers 2)
- DPT (dermatopontin)
- EPS8 (EGFR pathway substrate 8, signaling adaptor)
- FOXI1 (forkhead box I1)
- FUBP1 (far upstream element binding protein 1)
- H2BC8 (H2B clustered histone 8)
- HLA-DRA (major histocompatibility complex, class II, DR alpha)
- HMGA2 (high mobility group AT-hook 2)
- IGF1R (insulin like growth factor 1 receptor)
- ITGB3 (integrin subunit beta 3)
- L1CAM (L1 cell adhesion molecule)
- LILRB3 (leukocyte immunoglobulin like receptor B3)
- LONP2 (lon peptidase 2, peroxisomal)
- MAPKBP1 (mitogen-activated protein kinase binding protein 1)
- MYO1F (myosin IF)
- NPBWR2 (neuropeptides B and W receptor 2)
- PLS1 (plastin 1)
- PMP22 (peripheral myelin protein 22)
- PMPCA (peptidase, mitochondrial processing subunit alpha)
- PRY (PTPN13 like Y-linked)
- ST3GAL6 (ST3 beta-galactoside alpha-2,3-sialyltransferase 6)
- TMEM230 (transmembrane protein 230)
- ZNF329 (zinc finger protein 329)

Down-regulated or lower (11):
- FMO2 (flavin containing dimethylaniline monoxygenase 2)
- ATP2C2 (ATPase secretory pathway Ca2+ transporting 2)
- CLDN7 (claudin 7)
- CFAP298 (cilia and flagella associated protein 298)
- ASAP3 (ArfGAP with SH3 domain, ankyrin repeat and PH domain 3)
- CDK16 (cyclin dependent kinase 16)
- ATG3 (autophagy related 3)
- OGDH (oxoglutarate dehydrogenase)
- TNIP1 (TNFAIP3 interacting protein 1)
- EVA1B (eva-1 homolog B)
- ANKRA2 (ankyrin repeat family A member 2)

Gene list: CPC002 PC3 24H-iodophenpropit dihydrobromide-10.0
